Organism: Rattus norvegicus
Source: Enrichr library TG GATES 2020
Set type: genes differentially expressed in rat or human cells and tissues after a compound
Resource: https://toxico.nibiohn.go.jp/english/

Genes (878):
Rsrp1, Ipo5, Serpine2, Ccdc91, Ddx49, Nectin3, Hes6, Tek, Pabpc1, Cav2, Atad3a, Tatdn2, Abi3bp, Xpnpep2, Vars1, Eif2a, Angel2, Htatip2, Stab2, Nr1h4, Snx10, Nifk, Ift74, Gins1, Gstp1,
Cxcl12, Gata4, Nt5dc2, Ptprm, Cdca7, Acyp2, Ifrd2, Dact1, Ctps1, Kynu, Mrps2, Ipo13, Fads2, Mmp14, Erln, Mcm4, Ybx3, Fam174c, Adra2b, Esr1, Ptprd, Slc9a9, Yars1, Dctpp1, Slc35e3,
Mcrip2, Pithd1, Emp1, Pdcd4, Tamm41, Eef1b2, Cnpl, Nop58, Brca1, LOC100909491, Mtss1, Ehhadh, Tomm70, Pter, Psmc4, Topbp1, Mdc1, Golm1, Tle1, Acat1, Srpk1, Mgat4b, Fdft1, H6pd, Gars1,
B4galt5, Pld1, Odc1, Zfp639, Bcs1l, Anp32b, Cxcl13, Ppih, Inhbc, Ctla4, Daam1, Tmem41a, Mgst2, Ca2, Asns, Bmp4, Utp4, Ccdc80, Nr3c1, Axin2, Onecut2, Rab8b, Mmp2, Srd5a1, Plpp2,
Loxl2, Psph, Qtrt1, Exosc5, Gpr19, Ehbp1, Abcc4, Slc25a37, Prkaca, Tmem147, Lepr, N4bp2l1, Cdip1, Mybl1, Rbl1, Kif21a, Tsr1, Krt19, Nsd3, Cltb, Creg1, Tcf21, Pdgfrb, Prmt3, Ube2b,
Pxdn, Il13ra2, Atxn1l, Lipc, Gmfb, Msi2, Kat6a, Hdgf, Polr3g, Wwc3, Adpgk, Pcp4l1, Mgst3, Mcpt1, Tsc22d1, Pno1, Calml4, Gpld1, Cstf2, Cyp1a2, Adap2, Gpx2, Wee1, Rpp38, Itga5,
Smarca2, Gmps, Dnph1, Inhba, Creld1, Polr1e, Ftsj3, Dab1, Helz2, Pcsk6, Sgf29, Tnpo1, Slc12a2, Zfp780b, Pla2g12a, Fen1, Pabpc4, Tom1l2, Lrrn4, LOC501038, Sez6, Hycc2, Rbbp8, Gnai3, Fzd4,
Mettl13, Xpot, Gpatch11, Anapc2, Ppcs, Ctf1, Slc6a9, Nle1, Ppa2, Rcan1, Bysl, Isg15, Abca8a, Onecut1, Thop1, Wdr46, Pus1, Dap, Smyd2, Smc2, Cxhxorf38, Cmss1, E2f5, Spon2, Timm10b,
Pola1, Ldhd, Trpc2, CRXOS, Lrrc20, Hmgcs1, Xpo4, Duoxa1, Zfp367, Ahnak, Maf1, Bgn, Nucleolin, Mlxipl, Abcc6, Wdr43, Cct5, Nudcd2, Oaf, Hmgn3, Ndc1, Cavin3, Lect2, Hikeshi, Zfp697,
Cacybp, Nxt1, Nectin2, SMS-PS, C10h17orf67, Zfand2a, Slc20a1, Ipo11, Mcmbp, Rangap1, Por, Tet2, C1qtnf5, Nolc1, Ncapg2, Coq8b, Chordc1, Cela1, Ndst1, Zscan5b, Irs3, Tcp1, Fzd1, Lama2, Clec2d2l2,
Tbc1d31, Akr7a3, Adamtsl2, Herc6, Aldh1b1, Psmd14, Myorg, Phtf1, Arhgef28, Vrk1, Arhgef19, Uhrf1, Ackr4, Gtse1, Ccne1, Wdr54, Slc17a3, Ugt2b1, Spink1, Eif3b, Epn2, Trib3, Mrpl50, Igsf10, Kmt2e,
Spdl1, Brcc3-ps7, Plk4, Upb1, Ugp2, Col18a1, LOC102550606, Cdc45, Npas2, Ivd, Gdf11, Hirip3, Nop2, Pcgf6, Pole2, Aimp2, Emid1, Gch1, Mgme1, Nrep, Mt2, Anxa1, Cyb561, Tmcc3, Mnd1,
Fads1, Manea, Ube2n, Tex10, Cyp20a1, Fancb, Gclc, Ifrd1, Blm, Bnip3, Hebp2, L3mbtl2, Ppan, Gemin4, Cdk5rap2, Nsun2, Acacb, Ahsa1, Plcxd2, Aatf, Ccne2, Psat1, Ggt5, Ift88, Nap1l1,
Slc6a13, Dnajc2, Nol8, Arid1a, Cenpk, Siral2, Mms22l, Ccng1, Abcc3, Wnt2, Reep6, Prps1, Trim37, Retreg1, Rhof, Mcm3, Ptgis, Pon3, Dscc1, Timm8a1, Eif1ax, Rasgef1b, Dclre1b, Tsen2, Jpt1,
Ca3, Lyrm7, Ptprf, Farsb, Nopchap1, Cmip, Nacc2, Ddhd1, Nrm, Tnfrsf11b, Sdr42e1, Pds5b, Atrn, Mrto4, Abcb9, Lsm10, Lrp6, Xrcc2, Nup133, Rexo2, Pold1, Morc4, Rmdn2, Gmnn, Nthl1,
Ptpdc1, Aktip, Tsku, Trub1, Slco1b2, Dcaf8, Rbp1, Tma16, Slc34a2, Ppid, Noc2l, Cldn25, Cux1, Cmya5, Impdh2, Haus8, Csrp1, Nup43, Phgdh, Rfc4, Ecpas, Ppara, Eef1e1, Farsa, Gtf2h1,
Sdf2l1, Smlr1, Fbxl8, Rprm, Ramp2, Bzw2, Comtd1, Nt5e, Wdr3, Col6a3, Trmt61a, Lig1, Mcm7, Col1a2, Gulo, Dlgap1, Prdx6-ps2, Rnf125, Zeb2, Setd4, Pes1, Icoslg, Slc38a3, Ipo4, Apmap,
Nr1i3, Gstm4, Prcp, Zwint, Zfp593, Sc5d, Nktr, Atad2, Cdk8, Lin7a, Bbox1, Pold3, Hscb, Ncapd3, Orc6, Col14a1, Haus6, Lrat, Mcm8, Mdn1, Plekhb1, Cd82, Cmc1, Dnajc9, Gtf3a,
Srxn1, Sass6, Nup85, Igfbp3, Abce1, Polr1f, LOC102554026, Pde4b, Prkab1, Gckr, Hspd1, Dimt1, Me3, Usp10, Ica1, Ccdc86, Pmm1, Wls, Ndufaf4, Chek1, Ribc1, Nup205, Klrg1, Popdc2, Hmgcr,
Heatr1, Reln, Nif3l1, Phf6, Abat, Paqr9, Lin54, Tmem259, Xtbd1, Ccdc34, Mamdc2, Akr1b15, Glrx3, Clec11a, Cep76, Gatm, Alg12, Nsdhl, Shld2, Tcf19, Prmt5, Cfhr4, Chek2, Gstp3, Timm9,
Pnrc1, Ipp, Akap8l, Aen, Nupr1, Gstcd, Bop1, Znrf2, Timeless, Stat1, Hsdl2, Znhit6, Fastkd2, Nr1d2, Umps, Pold2, Nfil3, Ppp2r3a, Cebpz, Fga, Chaf1a, Rfc3, Tppp, Col1a1, Rpl18a,
Ugt2b7, Ino80b, Cmtm6, St8sia3, Ugdh, Paxip1, Haus4, Ruvbl2, Ak4, Col5a2, Rangrf, Usp14, Mims2, Marcks, Srsf6, Ebna1bp2, CGCT, Rhbdf1, C19h1orf198, Fam72a, R3hdm2, Gldc, Mterf2, Smtn, C2cd2l,
Mrpl38, Gpnmb, Otud4, Snap29, Mtap, Wfdc1, Ghrl, Rab38, Nfe2l2, Srsf4, Gpx7, Ccn2, Rpp40, Prmt7, Prim2, Col6a1, Mrpl12, Dmxl1, Ddx18, Cyfip2, Cc2d1b, Epb41, Fbxo5, Gfra3, Aspn,
Exosc8, Naa40, Pak1ip1, Pa2g4, Cse1l, Vegfb, Lamc2, Mboat1, S1pr1, Pole, Spsb1, Pcna, Nup93, Dtl, Cct4, Nasp, Herpud1, St3gal5, R3hcc1, KIS2, Angptl4, Asf1a, Tmbim7, Psma7, Psmc3ip,
Cct2, Cenpq, Ptgr1, Nop56, Naa10, Erp44, Lrp2, Chchd6, E2f1, Zpr1, Snrpa1, Abcb1a, Mcm10, Tfb1m, Col5a1, Cflar, Nup58, Raph1, Sqstm1, Kntc1, Slc3a2, Entpd5, Foxn3, Aldh1a1, Cpne8,
Zfp664, Acss3, Apex1, Rtel1, Xpo1, Crot, Atr, Dhtkd1, Fbxl5, Amacr, Mthfd1l, Wsb1, Myl9, Utp14a, Pamr1, Sdad1, Eif2s2, Dctd, Rpf2, Rcn3, Tkt, Ifi44, Cct8, Cyp51, C1qbp,
Igg-2a, Maff, Tars3, Slco1a6, Thnsl1, Atp5if1, Gucy1b2, Hsp90ab1, Snx11, Nqo1, Cth, Poc1a, Ackr3, C5h1orf210, Bcar3, Ddx39a, Snrpa, DYNLT1A, Hyou1, Bmf, Cdk2, Tent5a, Cct3, Mdm2, Plxnc1,
MCHM2, LOC100912602, Gclm, Socs2, Srd5a3, Rnf144a, C1S1, Serpina6, Nop16, Pdcl3, Aldh5a1, Wdhd1, Sod3, Elovl5, Txnrd1, Rad18, Sv2b, Msln, Col3a1, Smarcc1, Cryl1, Cct6a, Dact2, Cdt1, Dnm1l,
Ppdpf, LOC102549203, Cyp2t1, Gstt3, Slco1a1, Afm, Zfas1, Igfals, Siva1, Trmt6, Isyna1, Hltf, Otud6b, Fnbp4, Kdm5b, Etv6, Eif2b3, Ift25, Lox, Msmo1, Slc25a23, Nfu1, Acin1, E2f8, Mcm6,
Tmem176a, Crem, Slc25a33, Eif3g, Polr1a, Ppm1l, Fam117b, Wdr12, Akr1c8, Sema6a, Mrpl24, Fxyd1, Tgfbr1, Mycbp2, Mybbp1a, Aass, Nadsyn1, Ptrh2, EIF3J1, Dhx30, Alkbh2, Gne, Cyp2d4, Rcc2, Fbn1,
Rfc5, Mad2l1, Ednrb, Hpf1, Dtd1, Rpa2, Polr1b, Slc25a32, Rrm1, Tie1, Ssx2ip, Uchl3, Tubg1, Sbspon, Hat1, Gss, Col6a2, Bub1, Gpatch4, Fxyd6, Akr1c3l1, Eif2s1, Dixdc1, Gart, Pvr, Aaas,
Lgsn, Zswim7, Cct7, Nt5c3b, Shcbp1, Gsta3, Snx24, Akr1c1, Clcn6, Mcm5, Dstl1, Cpa3, Mars1, Atp11c, Tmem177, Nme3, Ttc27, Islr, Rrp12, Fkbp5, Gar1, Cbx1, Lsm2, Ccnl2, Donson,
Rasgrp3, Smg5, Usp42, Gucy1b1, Zwilch, Znrd2, Fabp7, Stard4, Tyms, Rnaseh2b, Abcc8, Ptprs, Agxt2, Ephx1, Pabpn1, Nfat5, Avpr1a, Cenpn, Pck2, Anxa7, Castor2, Gas5, Plaat3, Plek2, Taf13,
Gins4, R3hcc1l, Adamts9, Homer1, Tm2d3, Psip1, Arpp19, Rbfa, Dcp2, Recql5, Mme, Nol9, Cstpp1, Colec12, Ppm1g, Klc1, Fads3, Nhej1, Timp2, Meis2, Iars1, Atp2b2, Dipk2a, Stac3, Bcl2l11,
Abcg2, Gsr, Slc48a1, Exo1, Rbm19, Snx21, Dab2, Rfc2, Eif1a, Jam2, Trit1, Ipo7, Tnfrsf9, Ddx21, Hsph1, Lysmd2, Steap3, Tubb5, Fmo1, Sox4, Ccno, Reck, Acyp1, Lhfpl2, Eif4ebp1,
Sars1, Pdia5

Gene set: 24hr acetaminophen
